Set: BRD-K17062413
Species: Homo sapiens
Database: Harmonizome dataset LINCS L1000 CMAP Chemical Perturbation Consensus Signatures
Set type: small molecule perturbation
Association: gene-small molecule associations by differential expression of gene following small molecule perturbation
Measurement: gene expression by L1000 assay

Increased expression (340):
LRPAP1, NENF, CSNK2A2, CTCF, PTH1R, LGMN, RUVBL1, MSRA, RPS14, RPS15, KIF25, GALE, HTATSF1, BLCAP, AOC1, DPEP1, LY6G6D, MYBPC3, RPS13, CELP, CNTN2, PCCA, ATP1B1, PYCR1, SLC13A3,
MYH11, GJC2, RGL1, DRAP1, CD8B, VPS26A, KMT2D, UBE4A, HSPB7, TINAGL1, ELP3, NXF3, MMP8, PTK2B, CHRNA2, PIWIL2, CEACAM1, PCMT1, AKIRIN1, RPL27, SPDEF, DYNC1I1, ADIRF, FDFT1, PRAMEF12,
SEPTIN4, KCTD17, PRND, GJB1, PPP1R17, PLA2G2D, GPRC5D, PPIEL, RAB11FIP5, TMPRSS6, PGLYRP1, STK11, SLC5A2, PKD2L1, MTCH2, LGI2, CLCN2, BECN1, BCORL1, HOXD9, TUT1, TRAPPC6A, HOXC5, CNMD, INE1,
KCNJ9, NOX1, ZMPSTE24, CHRDL1, OR10H1, DERL1, ATP5F1A, SIL1, NFYC, DDB2, GNL1, POP4, LRRN2, SHBG, CDH22, FRMD4B, SCMH1, NUP133, CACFD1, CKMT2, GLRX, CELA3B, IFNB1, HSP90B2P, NOTCH4,
GIT1, CNGA1, IL16, CD38, ST18, BMP6, ACSM5, CHMP1B, IVNS1ABP, PLIN1, SZT2, GADD45A, KLHL27, ZPBP, SLC22A17, OXCT2, BMX, CST3, HOXA1, EVX1, PTGIR, ACSBG2, CADPS2, ZNF696, NUCB2,
STUM, LEFTY1, VPREB1, ARTN, SLC35C1, MMP9, SMCP, NPHS2, OSGIN1, TREML2, EPN1, AURKC, SERPINB10, PYGL, PARD6A, LALBA, DMRT1, CHRNG, SNF8, RAB40B, FKBP6, MATK, TLL2, F3, CES1,
MPP1, CNTFR, FTCD, FBXW7, SDK2, CLN8, SIGLEC5, DPY19L1P1, ECE2, TBL2, NBR2, MOCS1, CRHR1, ALDH3A2, NTSR1, CAMP, PKLR, MORN1, ADCY3, LYRM9, PRKCB, OGDHL, BUD23, BMP8B, SHCBP1L,
SLC22A6, SYNDIG1, AKAP3, SPTBN2, ASH2L, ACR, SLC22A8, TMEM53, ONECUT1, NNAT, RNF170, OR3A3, FRMD1, ZFR2, PLA2G2A, RNF141, WDR4, TP53TG5, DLX6, PYGB, FGL1, PTPRO, LIMS2, TGFBR3, GORASP2,
IGF1, OR2H1, GP9, PROP1, PLLP, ART4, CEND1, KANSL3, HNF1B, RPS19, GALNT11, GRAMD1C, NUDCD3, MPPED1, BSPRY, SSTR4, GLYAT, RPL7, HSD17B10, GAB1, HOXD11, STMN4, SPTB, PAK6, SEMA3G,
RPLP1, PHYHIP, GCA, VAV1, TRO, AK5, SLC2A8, DMTN, SLC7A8, KCNIP2, VRTN, PLPBP, PSMC3, CYP4F2, ALB, C7, PNN, RPS29, RPL30, TAGLN3, DEPDC5, MAN1A1, RBM38, GPSM2, OR10J1,
METTL13, PABPC4, FUT6, THEMIS2, LBR, TMSB4Y, DLX5, PHACTR4, HPD, CEBPE, APH1B, RAB27A, RBPJL, IBA57, TSPAN15, PDHA2, ICA1, OR1F1, TRPV4, COL4A6, STAT3, WFDC8, COLQ, CRYAA, ENTPD3,
GBX1, RALYL, SLC1A6, ITM2A, KLRK1, ADGRA3, DYRK1B, TTC39A, BIN1, KDM8, AQP2, GGH, PDE1B, YWHAB, CCDC85B, RPS8, KIF3B, FUT3, CHRNB2, DHX8, GPR35, PSTPIP2, MLEC, POLL, CBR4,
CRLF3, EXT2, PSEN2, ZNF337, PEAK1, CYBC1, SOD2, PRRG3, AQP7, AHCY, SUN2, GRM4, TSPO2, FAM168B, RAE1, USP14, S100A3, PPIG, AOAH, SIRPG, KIF3C, BTN2A3P, RPGRIP1, DIP2A, CCT6B,
SCRG1, CETN1, LMAN2, THNSL2, HCG9, TTC19, LILRB3, POM121, RPS27, PPP1R16B, ANP32B, TUBA8, NRIP2, USP2, PCDHB13

Decreased expression (251):
SNRPF, EPHB4, VDAC1, ODAM, CD320, ADAM8, NXN, RPL22, IL3, ELF2, H3C1, GLT8D1, CYP19A1, ZCCHC2, H2BC14, RGS1, BRCA2, ZBED4, RFTN1, CD44, CD86, FSTL1, H2BC15, DRC9, CPLANE1,
PRKCA, ADCY7, PSG3, GABRG3, ZNF750, PPM1E, H2BC3, MYEF2, EPS15L1, ZEB1, MGST2, CALML5, RUNX2, CDC45, RAI14, HLA-DPA1, DGKE, PTEN, SULT1E1, DCAF17, DYNC2H1, PAGE1, DIO2, MAP3K7CL, CEP55,
ACKR4, ZNF480, EPHX3, FMO5, RANBP17, IL9, PDE12, PLEKHA5, HCRTR1, TLL1, MBOAT7, IL26, SCO2, CDKN2A, SCAF4, WNT5A, HEXA-AS1, SOCS1, CD55, GNAQ, KIN, FBXO4, IL5, AHCYL2, GDF11,
NUP205, PTTG2, SCAND1, EEA1, PTK2, CNGB1, TRPC5, EPRS1, KAT8, SERPINB3, MTRF1L, KLF8, H2BC17, BRIX1, PKIG, TPI1, DSG1, CEP83, FBXL7, SIRT4, ARMCX4, FLVCR2, SYCP2, FN1, HTN3,
PRPF39, ATF5, ARHGEF26, TCEAL9, MINAR1, SERPINB4, HELLS, SSR2, MTRR, PALLD, LYZ, PTPRC, ZBED8, ATP5MC2, LDAF1, KIAA0408, ITPR2, SMPDL3A, HTN1, CELSR1, H1-5, SGCG, MLANA, COX8A, SKP2,
SBNO1, RALA, ZNF41, ARHGAP25, ZBTB24, STX2, ANKRD28, HLA-DRA, SCAPER, IL17A, LY6D, DUOX1, SNX16, SOX30, LRIG1, PTPRK, VIM, CASP9, GLUD1, PBOV1, NKX2-1, SOAT1, LOC202181, HRH4, OPRM1,
ZNF85, CDKN2C, DDIT3, CCNK, GLRA1, KRTAP1-3, PLK4, IL2RA, HCN4, LARP4, DNAJC28, OLFML2A, ANXA2P2, PTCD2, NDUFAF5, SPRR1B, TRPV5, TIMM44, LPCAT1, LILRP2, DPP4, C1S, SLC6A14, SEC14L4, GNAS,
RNPS1, TLR5, MMP20, ARMC9, GNG12, CRELD2, EMP2, AKT3, RABL3, HSD3B2, NETO2, SFMBT1, PKD1P1, FAM193B, ING2, HHLA2, DZIP3, NPHP4, MAGEA4, MOCOS, CD99, NPHP1, CRYBA2, ZNF668, ZNF471,
GRIA3, SETMAR, SETD5, UBR7, TNIK, FUBP3, ZNF23, GUCY1B2, RBCK1, KLHL4, ZNF234, KCNV2, HSD3B1, CNDP2, S100A11, BTC, MCM5, TRIB3, NOAZFP, LHCGR, IL10RA, FOXF2, ZNF749, LAMB4, HNRNPA3P1,
ZFP2, MCOLN3, PDE6C, MICALL2, COL4A1, TRPA1, PIBF1, LINC00939, CDKL3, NLGN1, SEC63, KCNK7, CHST10, MORC1, PTPN13, DXO, ZNF140, ATP6V1D, QSER1, GRIK1, MAGOHB, IL24, RIBC2, DOCK1, CNTN5,
GPR65
